# CRCGN014_HEPG2_24H:N07

Organism: Homo sapiens
Source: Harmonizome dataset Carcinogenome Chemical Perturbation Carcinogenicity Signatures
Set type: small molecule perturbation
Association: gene-small molecule perturbation associations by differential expression of gene following small molecule perturbation
Measurement: gene expression by L1000 assay

n-nitrosopyrrolidine 41.6 um perturbation at 24 h in HEPG2 (Carcinogenome)

Increased expression (22):
EGF, C2CD2, LCN2, NOL3, EPHB2, HOXA10, HOXA10-HOXA9, DYRK3, CASP2, ATP11B, NMU, ADRB2, UBQLN2, NR1H2, MED28, GPATCH8, BACE2, DYNLT3, RBBP5, KIF20A, GNAI1, ATP6V0C

Decreased expression (17):
LDHD CCDC86 CNDP2 SLC7A5 TLR4 CHMP4B TRIB3 IARS2 PKIG ALDH1A1 HMG20B CAMTA2 GADD45A PCNA CASP9 HERPUD1 DOCK2
